Organism: Homo sapiens
Source: Enrichr library LINCS L1000 Chem Pert
Set type: genes differentially expressed after treatment with a drug or compound
Resource: https://clue.io/

Up-regulated or higher (30):
ACKR1 ANGEL2 BNC2 CCL5 COL1A2 COPS7B CPNE6 CPOX CRYGB CRYGC CYLD CYP2A7P1 DCTD DICER1 EHMT1 EVL H2BC8 JMJD7 KLHL22 LAMA1 LIMCH1 LMX1B MBNL1 RNMT ZNF821
ZSCAN5A ZSWIM1 ZWILCH ZWINT ZXDB

Down-regulated or lower (37):
- GFAP (glial fibrillary acidic protein)
- ESR1 (estrogen receptor 1)
- PTMA (prothymosin alpha)
- DYNLL1 (dynein light chain LC8-type 1)
- TRAF5 (TNF receptor associated factor 5)
- HDC (histidine decarboxylase)
- ACADL (acyl-CoA dehydrogenase long chain)
- DLEC1 (DLEC1 cilia and flagella associated protein)
- ANXA2P1 (annexin A2 pseudogene 1)
- EVA1B (eva-1 homolog B)
- KAT8 (lysine acetyltransferase 8)
- TFDP1 (transcription factor Dp-1)
- FGFR3 (fibroblast growth factor receptor 3)
- XPNPEP2 (X-prolyl aminopeptidase 2)
- AHCYL2 (adenosylhomocysteinase like 2)
- IPO9 (importin 9)
- CHI3L1 (chitinase 3 like 1)
- QTRT2 (queuine tRNA-ribosyltransferase accessory subunit 2)
- ABCB6 (ATP binding cassette subfamily B member 6 (LAN blood group))
- CLN5 (CLN5 lysosomal BMP synthase)
- KCNJ12 (potassium inwardly rectifying channel subfamily J member 12)
- GOLGA1 (golgin A1)
- PGRMC1 (progesterone receptor membrane component 1)
- CLCNKB (chloride voltage-gated channel Kb)
- OLFML2B (olfactomedin like 2B)
- TSR3 (TSR3 ribosome maturation factor)
- ATXN2 (ataxin 2)
- CD68 (CD68 molecule)
- NALF2 (NALCN channel auxiliary factor 2)
- INF2 (inverted formin 2)
- IER3IP1 (immediate early response 3 interacting protein 1)
- DHRS12 (dehydrogenase/reductase 12)
- EPHB1 (EPH receptor B1)
- SCARB1 (scavenger receptor class B member 1)
- ARL3 (ARF like GTPase 3)
- ASMT (acetylserotonin O-methyltransferase)
- EBF2 (EBF transcription factor 2)

Gene set: CPC005 A375 6H-ici 204,448 hydrochloride-10.0
